CPC006 CL34 6H-BRD-K17140735-11.1
Homo sapiens, Enrichr library LINCS L1000 Chem Pert

Set type: genes differentially expressed after treatment with a drug or compound
Resource: https://clue.io/

Up-regulated or higher (114):
ZSCAN12, UTP14A, CCHCR1, ATP2C1, ACTG1, ZNHIT2, SRC, TCERG1, BHLHE40, CARMIL1, DSG2, MNAT1, SIGLEC8, AP1M2, RRP12, LDB3, ITPR1, PRPF4, PLSCR2, ZRSR2, HEBP1, ZNHIT1, SLC29A1, DYNC1LI2, C1QA,
ADRA2A, NQO2, ARHGAP28, CDK10, CREB3L1, PLSCR4, ABCD3, CDC40, ZNF839, CCZ1, ASB4, SMYD3, CD33, ZNF79, ACSF2, SLC27A3, ALX3, ZNF783, PAX4, ZNF787, FBXL12, JPT2, ECEL1, RFX1, XPNPEP1,
SQLE, ATP11A, TBC1D1, NPRL2, COPZ2, CCR9, ERLIN1, PKP3, SH3BP5, SOD2, RAC2, ZYX, C5, CCL25, CORO1A, SPICE1, AK2, LOXL1, CAMLG, CNTNAP2, LSM14A, GABRB3, PLXDC1, KLRC3, RPAIN,
UBQLN2, ZNHIT3, DCAF10, PLP1, PLEKHH3, ZPBP, NR3C1, CYBB, ATG9A, AMACR, SYK, AURKA, ADH5, EIF1AX, ABCA1, C6orf62, PLCE1, ADAP2, CDHR1, HLTF, CAPZA2, CA14, DYNC2LI1, SPPL2B, RPL31,
ZNHIT6, ASRGL1, IGFALS, SUV39H1, SRGN, CMAS, CAT, TRIM13, HNF4G, SLC22A1, SNCA, BAHCC1, FLT1, CLBA1

Down-regulated or lower (61):
ABR, ABRAXAS2, ADAMTS7, ADCY1, AGPAT2, AGRN, AGXT, ANKRD46, ARL6IP4, ATP5MJ, ATXN2L, AURKA, BBIP1, BEX4, CBFA2T2, CD68, CD7, CFLAR, CHRNA5, CLCNKB, CLPP, CNPY2, CSGALNACT2, DHRS2, DLG1,
DNAH3, EED, EIF1, FAM234B, FAT1, FGA, FOXK2, GABBR1, GABRA4, GALR2, GMNN, GP2, GPX7, HBS1L, IFNA14, KIR3DX1, KLHL20, LHFPL6, MAPKAPK2, MIS18A, NFE2L2, NRIP3, NUS1P3, POLD4, PPAT,
RECK, RPP38, SINHCAF, SKP1, STAT5B, TFDP1, TNIP1, TSPAN6, WASHC3, XK, YRDC
